CRCGN016_MCF10A.TP53.M_24H:J03
Homo sapiens, Harmonizome dataset Carcinogenome Chemical Perturbation Carcinogenicity Signatures

tiabendazole 11.27 um perturbation at 24 h in MCF10A.TP53.M (Carcinogenome)

Set type: small molecule perturbation
Association: gene-small molecule perturbation associations by differential expression of gene following small molecule perturbation
Measurement: gene expression by L1000 assay

Increased expression (14):
KDM5D DDX3Y P4HA2 EIF1AY USP9Y ID2 COMP TIMM22 ZFY UTY PXMP2 RPS4Y1 CADM1 NLGN4Y

Decreased expression (29):
- HMG20B (high mobility group 20B)
- SMC1A (structural maintenance of chromosomes 1A)
- KDM5C (lysine demethylase 5C)
- TARBP1 (tRNA guanosine 2 -O-methyltransferase TARBP1)
- SGK1 (serum/glucocorticoid regulated kinase 1)
- COTL1 (coactosin like F-actin binding protein 1)
- OXA1L (OXA1L mitochondrial inner membrane insertase)
- LOC124905557 (eukaryotic translation initiation factor 1A, X-chromosomal)
- TUBA4A (tubulin alpha 4a)
- UBA1 (ubiquitin like modifier activating enzyme 1)
- KDM6A (lysine demethylase 6A)
- GDF15 (growth differentiation factor 15)
- MFSD12 (major facilitator superfamily domain containing 12)
- PUDP (pseudouridine 5'-phosphatase)
- ZRSR2 (zinc finger CCCH-type, RNA binding motif and serine/arginine rich 2)
- USP9X (ubiquitin specific peptidase 9 X-linked)
- AK5 (adenylate kinase 5)
- SQSTM1 (sequestosome 1)
- PNPLA4 (patatin like domain 4, phospholipase and triacylglycerol lipase)
- TEX10 (testis expressed 10)
- OFD1 (OFD1 centriole and centriolar satellite protein)
- WDR11 (WD repeat domain 11)
- PDZD2 (PDZ domain containing 2)
- EGR3 (early growth response 3)
- DDX3X (DEAD-box helicase 3 X-linked)
- CASP3 (caspase 3)
- PPFIBP2 (PPFIB scaffold protein 2)
- TXLNG (taxilin gamma)
- AKAP17A (A-kinase anchoring protein 17A)
